Organism: Homo sapiens
Source: Enrichr library LINCS L1000 Chem Pert
Set type: genes differentially expressed after treatment with a drug or compound
Resource: https://clue.io/

Up-regulated or higher (65):
AASS, ABHD2, ACVR1, ADCYAP1, ADH5, ADM, ADO, APIP, ARHGAP19, ARHGAP22, ASAP3, ATOSB, ATP2B4, BRAP, CALM3, CCL25, CFH, CHMP1B, CIB2, CLDN7, CLPP, CNPPD1, COL19A1, CREB1, CTF1,
CTRB2, CYLD, CYP2A7P1, DCK, DENR, DPM2, DTL, DYNC1LI1, ERAL1, ERLIN1, ESR1, ETF1, GRN, GYPA, GYS1, HCG4B, IFNA2, JPT2, KIF15, KLHL21, LMO4, MPC2, MVB12B, NFX1, NOP14-AS1,
NTRK2, OTOF, PCDH1, PHGDH, PMAIP1, RNMT, SH3BP5, SHTN1, SIRT3, SMC1A, SYNGR3, TMEM258, TNPO2, ZC3H7B, ZNF589

Down-regulated or lower (76):
- ABI2 (abl interactor 2)
- ADAM5 (ADAM metallopeptidase domain 5 (pseudogene))
- ADI1 (acireductone dioxygenase 1)
- ALDH18A1 (aldehyde dehydrogenase 18 family member A1)
- AMD1 (adenosylmethionine decarboxylase 1)
- AMH (anti-Mullerian hormone)
- ARAP2 (ArfGAP with RhoGAP domain, ankyrin repeat and PH domain 2)
- ARFGEF1 (ARF guanine nucleotide exchange factor 1)
- ARHGDIB (Rho GDP dissociation inhibitor beta)
- ASB8 (ankyrin repeat and SOCS box containing 8)
- ATP6V1D (ATPase H+ transporting V1 subunit D)
- BAD (BCL2 associated agonist of cell death)
- BCAP29 (B cell receptor associated protein 29)
- BCLAF1 (BCL2 associated transcription factor 1)
- BLCAP (BLCAP apoptosis inducing factor)
- BTN3A1 (butyrophilin subfamily 3 member A1)
- C2CD2 (C2 calcium dependent domain containing 2)
- CALCRL (calcitonin receptor like receptor)
- CALM3 (calmodulin 3)
- CASP3 (caspase 3)
- CASP7 (caspase 7)
- CBFA2T2 (CBFA2/RUNX1 partner transcriptional co-repressor 2)
- CD84 (CD84 molecule)
- CDKL3 (cyclin dependent kinase like 3)
- CELSR3 (cadherin EGF LAG seven-pass G-type receptor 3)
- CETN3 (centrin 3)
- CHD3 (chromodomain helicase DNA binding protein 3)
- COA1 (cytochrome c oxidase assembly factor 1)
- COX11 (cytochrome c oxidase copper chaperone COX11)
- COX7A2 (cytochrome c oxidase subunit 7A2)
- COX7B (cytochrome c oxidase subunit 7B)
- CSGALNACT2 (chondroitin sulfate N-acetylgalactosaminyltransferase 2)
- DCPS (decapping enzyme, scavenger)
- DEGS1 (delta 4-desaturase, sphingolipid 1)
- DSP (desmoplakin)
- ELK4 (ETS transcription factor ELK4)
- FAM168A (family with sequence similarity 168 member A)
- FBXL12 (F-box and leucine rich repeat protein 12)
- FOLH1 (folate hydrolase 1)
- GABRG2 (gamma-aminobutyric acid type A receptor subunit gamma2)
- GABRR2 (gamma-aminobutyric acid type A receptor subunit rho2)
- GMNN (geminin DNA replication inhibitor)
- GPATCH3 (G-patch domain containing 3)
- GUCY1A2 (guanylate cyclase 1 soluble subunit alpha 2)
- ID3 (inhibitor of DNA binding 3)
- IFT74 (intraflagellar transport 74)
- IPO7 (importin 7)
- ITGB4 (integrin subunit beta 4)
- KCNA3 (potassium voltage-gated channel subfamily A member 3)
- KHDC4 (KH domain containing 4, pre-mRNA splicing factor)
- KIFBP (kinesin family binding protein)
- KLHL26 (kelch like family member 26)
- LSR (lipolysis stimulated lipoprotein receptor)
- MAP1LC3B (microtubule associated protein 1 light chain 3 beta)
- MAPKAPK3 (MAPK activated protein kinase 3)
- MTCL1 (microtubule crosslinking factor 1)
- MYL9 (myosin light chain 9)
- NPAS2 (neuronal PAS domain protein 2)
- NR2F6 (nuclear receptor subfamily 2 group F member 6)
- NTRK2 (neurotrophic receptor tyrosine kinase 2)
- OXCT1 (3-oxoacid CoA-transferase 1)
- P2RY14 (purinergic receptor P2Y14)
- PCBD1 (pterin-4 alpha-carbinolamine dehydratase 1)
- PGRMC1 (progesterone receptor membrane component 1)
- PNKP (polynucleotide kinase 3'-phosphatase)
- PPP1R7 (protein phosphatase 1 regulatory subunit 7)
- RETREG2 (reticulophagy regulator family member 2)
- SACK1E (scaffolding CK1 anchoring protein E)
- SLC22A17 (solute carrier family 22 member 17)
- SLC25A13 (solute carrier family 25 member 13)
- STAT5B (signal transducer and activator of transcription 5B)
- TGFBR2 (transforming growth factor beta receptor 2)
- TGM2 (transglutaminase 2)
- TIMM17B (translocase of inner mitochondrial membrane 17B)
- TJP1 (tight junction protein 1)
- ZNF821 (zinc finger protein 821)

Set: CPC018 NPC 24H-palda-10.0
